Organism: Homo sapiens
Source: Enrichr library LINCS L1000 Chem Pert Consensus Sigs
Set type: genes differentially expressed after treatment with a drug or compound
Resource: https://maayanlab.cloud/sigcom-lincs/#/Download

Up-regulated or higher (248):
ABAT, ABHD4, ACAT2, ACKR3, ACLY, ACOT7, ACSM3, ADD3, ADH1C, ADH5, ADIRF, AK1, AKR1C2, AKR1C3, ALDH8A1, ALDOC, ANK2, ANPEP, ANXA6, AOC1, APOBEC3G, ARL3, ASCL1, ASNS, ASPA,
ASS1, ATF3, ATF5, BAD, BCAS1, BDH2, BIN1, BLNK, C1R, C7, C9, CCL19, CCL5, CCNE2, CD9, CDC42EP3, CDH1, CDK2AP2, CDKN1A, CDKN1B, CDKN1C, CEACAM5, CETN2, CHEK2, CLEC11A,
COA3, COBLL1, COL14A1, COLEC11, COMP, COPZ2, CRISPLD2, CRYZ, CST3, CTH, CXCL12, CYB5A, CYBA, CYP51A1, DCN, DDB2, DDHD2, DDIT4, DECR1, DEFB1, DHCR24, DHCR7, DLK1, DNAJC12, EBP,
ECH1, ECI2, ECM1, EIF4EBP1, ELOVL6, EMX2, EPCAM, ERG28, ESRP1, F8, FABP1, FADS2, FAM162A, FAM171A1, FBLN5, FBP1, FDPS, FGF1, FKBP10, FKBP1B, FTH1, FXYD1, G0S2, GCH1, GDF15,
GLS2, GOLPH3L, GOT1, GPR37, GPX1, GRAMD1C, GSTM3, HILPDA, HMGB3, HMGCR, HOXB6, HOXC10, HOXC6, HSD11B1, HSD17B12, HSD17B7, HSPB1, ICAM2, IDH1, IDI1, IFITM1, IGFBP2, IL2RG, IL6ST, INSIG1,
ISCU, ITM2C, IVD, JADE3, JAM3, KCNE4, KRCC1, LEFTY1, LIPA, LPAR1, LPAR2, LSS, LUM, LY6E, LY75, MAP7, MBP, ME1, MGLL, MOXD1, MPC1, MSLN, MSRB2, MT1E, MT1F,
MT1M, MTHFD2, MVP, MYB, MYCBP, MYCL, MYO6, NAT1, NAT2, NAXD, NDUFB7, NQO1, NR2F1, NSDHL, NUPR1, OGDHL, OPTN, PAAF1, PBLD, PBX3, PCK2, PCSK6, PDIA3, PDZK1, PEG3,
PENK, PHGDH, PHYH, PIK3R3, PIR, PLA2G2A, PLAAT3, PLAAT4, PLAC8, PLLP, PNP, POLR2I, PPIE, PRR13, PRUNE2, PSAT1, PSMD10, PSME1, PTGDS, PTGES, PTX3, QDPR, QPRT, RAB40B, RETREG1,
RFTN1, RPS27L, S100P, SC5D, SCD, SCG5, SCNN1A, SERF2, SIGIRR, SKP1, SLC1A1, SLC27A2, SLC2A10, SLC2A6, SLC3A1, SLC44A4, SLC7A11, SORD, SORL1, SPINK1, SPINT2, SQLE, SRPX, SSBP2, SST,
TBCB, TCIM, TFF1, THAP10, THBS1, TIMM22, TIMP1, TJP2, TMEM47, TMEM50B, TMEM97, TOB1, TOX3, TSC22D3, TSPAN8, TTC39A, TWSG1, TXNIP, UCHL1, VAMP5, VCAM1, WIPI1, ZNF226

Down-regulated or lower (249):
S100A9, S100A2, TIPARP, DUSP4, IPO13, SERPINB4, KRT7, ZEB1, RGCC, IMPDH2, CST1, FHL1, CLEC2B, TPM1, IL33, AMIGO2, GSPT1, ZNF331, MMP9, PKP1, KCNMB1, CD200, RAPGEF2, CAP2, TPM2,
LMOD1, MYC, TACSTD2, RTN4, SIK1, DKK4, TGM2, PDLIM3, ALDH3A1, KRT15, THBD, CCDC86, TNFRSF12A, ITGA6, GPRC5A, PLK2, NEDD9, FOSB, KRT5, CLCA2, SPARCL1, SERPINB3, DDX21, TNFSF10, CREB3L2,
TLR4, INHBB, WIF1, GLIPR1, CNN3, ELK3, C3, RGS2, KRT17, CD93, CNN1, PI3, AIM2, PALLD, S100A7, KRT6A, SLC6A14, SNAI2, SLC25A37, EDNRB, ZNF750, STC1, HMGCS1, GADD45A, ALCAM,
LY6D, CD55, SERBP1, KRT81, CIRBP, LTF, ENAH, TM4SF1, DSG3, GABRA5, TRIB2, SPOCK1, MMP7, GLS, SUB1, PIP, GRB7, SEC14L1, CXCL1, STAP1, KANK1, SPRR3, MET, RCAN1, EMP1,
ITGA3, F13A1, A2M, CLCN3, SMS, CRABP2, BACH2, EGR3, ASPH, CCN1, NOTCH2, ATP6V1D, SLC39A14, HSPB8, CCT2, JAG1, KRT6B, ACTN1, SLC16A1, ME2, SLC24A3, CD74, TAGLN, ABLIM1, SOX9,
HMGA2, COL11A1, TMEM158, DUSP5, SFN, RERE, APOLD1, HIC2, PLXNC1, IKBKE, KRT13, KLF10, LXN, OPN3, SMYD2, EGR1, HDAC9, SFPQ, CLEC5A, SYNM, SERPINB1, RGS13, SPRR1A, TGFBI, ID4,
NFIB, KRT14, FKBP4, SLC7A5, MDFIC, ABCG2, ANXA1, TGFB2, S100A8, CRISP3, SLC1A3, NF1, CHI3L2, ZNF512B, CORO1C, NCKAP1, SERPINB7, OSBPL10, DUSP6, CEMIP2, IRF8, PLP2, SERPINB5, PRAME, LAPTM4B,
FCER1G, SLPI, TNC, VCL, RSL1D1, CADM1, CX3CL1, CSGALNACT1, PXN, LMO3, PDE8B, CCN2, SPP1, COL15A1, SORBS1, HLA-DQA1, CAV1, HSPA4, ZNF395, KRT16, LIF, DSC3, RIN2, SERPINB2, INAVA,
NRIP1, TP63, LPP, PRMT3, EIF5A, PTPRE, FNDC3B, NETO2, MICAL2, KRT23, SPHK1, CKAP4, SFRP1, ACTG2, HEY1, PDE4B, AKR1B10, ASPM, PMP22, SPRR2B, EREG, PRKCA, EPHA2, CHSY1, SPRR1B,
PLAU, SPTBN1, LAMC2, PDGFC, ANOS1, GJA1, FABP5, ZMIZ1, GRIA2, HSP90AB1, JCHAIN, UTP18, NOTCH3, CSTA, LYPD3, IPO7, GEM, POSTN, PGAP3, LCN2, TRPS1, PPL, FLI1, TFRC

Set: PF-06260933
